# LJP006 MCF7 24H-NVP-TAE684-10

Organism: Homo sapiens
Source: Enrichr library LINCS L1000 Chem Pert
Set type: genes differentially expressed after treatment with a drug or compound
Resource: https://clue.io/

Up-regulated or higher (72):
- AACS (acetoacetyl-CoA synthetase)
- ABCC3 (ATP binding cassette subfamily C member 3)
- ADIPOQ (adiponectin, C1Q and collagen domain containing)
- ADM (adrenomedullin)
- AQP3 (aquaporin 3 (Gill blood group))
- BBX (BBX high mobility group box domain containing)
- BNIP3L (BCL2 interacting protein 3 like)
- CD44 (CD44 molecule (IN blood group))
- CEMIP (cell migration inducing hyaluronidase 1)
- CHN1 (chimerin 1)
- COBL (cordon-bleu WH2 repeat protein)
- COL1A1 (collagen type I alpha 1 chain)
- CTDSPL (CTD small phosphatase like)
- CXCL8 (C-X-C motif chemokine ligand 8)
- CYP51A1 (cytochrome P450 family 51 subfamily A member 1)
- DUSP1 (dual specificity phosphatase 1)
- EIF5A (eukaryotic translation initiation factor 5A)
- ERBB2 (erb-b2 receptor tyrosine kinase 2)
- ERO1A (endoplasmic reticulum oxidoreductase 1 alpha)
- FABP4 (fatty acid binding protein 4)
- FAM13A (family with sequence similarity 13 member A)
- FGFR4 (fibroblast growth factor receptor 4)
- FOLR1 (folate receptor alpha)
- G0S2 (G0/G1 switch 2)
- GFUS (GDP-L-fucose synthase)
- GOLGB1 (golgin B1)
- GRB10 (growth factor receptor bound protein 10)
- HMGCS1 (3-hydroxy-3-methylglutaryl-CoA synthase 1)
- HP (haptoglobin)
- IFI6 (interferon alpha inducible protein 6)
- IGKV4-1 (immunoglobulin kappa variable 4-1)
- IGL (immunoglobulin lambda locus)
- IRS2 (insulin receptor substrate 2)
- LDLR (low density lipoprotein receptor)
- LPIN1 (lipin 1)
- LPL (lipoprotein lipase)
- MAGEA3 (MAGE family member A3)
- MAGEA6 (MAGE family member A6)
- MEOX2 (mesenchyme homeobox 2)
- MSMO1 (methylsterol monooxygenase 1)
- MTCL1 (microtubule crosslinking factor 1)
- NDRG1 (N-myc downstream regulated 1)
- NNMT (nicotinamide N-methyltransferase)
- NPC1 (NPC intracellular cholesterol transporter 1)
- NPIPB3 (nuclear pore complex interacting protein family member B3)
- NQO1 (NAD(P)H quinone dehydrogenase 1)
- NUCB2 (nucleobindin 2)
- NUPR1 (nuclear protein 1, transcriptional regulator)
- P4HTM (prolyl 4-hydroxylase, transmembrane)
- PKN2 (protein kinase N2)
- POLR1D (RNA polymerase I and III subunit D)
- RAP1GAP (RAP1 GTPase activating protein)
- RBP4 (retinol binding protein 4)
- RHOV (ras homolog family member V)
- SCAMP1 (secretory carrier membrane protein 1)
- SCG5 (secretogranin V)
- SGCE (sarcoglycan epsilon)
- SH3GLB1 (SH3 domain containing GRB2 like, endophilin B1)
- SPINK1 (serine peptidase inhibitor Kazal type 1)
- SQLE (squalene epoxidase)
- SRSF6 (serine and arginine rich splicing factor 6)
- SSR3 (signal sequence receptor subunit 3)
- TESC (tescalcin)
- TFF3 (trefoil factor 3)
- TMEM45A (transmembrane protein 45A)
- TMT1A (thiol methyltransferase 1A)
- TSKU (tsukushi, small leucine rich proteoglycan)
- WIPI1 (WD repeat domain, phosphoinositide interacting 1)
- YPEL5 (yippee like 5)
- ZNF586 (zinc finger protein 586)
- ZNF587 (zinc finger protein 587)
- ZNF91 (zinc finger protein 91)

Down-regulated or lower (87):
SERPINA1, DTL, MMP10, MYBL2, SOX4, CENPU, CDCA4, TMEM176B, CCNA2, UGDH, CTSH, CXCL2, TMSB15A, EGR3, CDK2, PLK2, HNMT, MYOF, ALDH1A2, SNX10, TK1, KIF20A, SNN, HMGB2, CST6,
MCM3, PSIP1, TFPI2, LGALS3, ASF1B, TRMT5, CDH3, CCNE2, MCM7, ZDHHC6, SFN, ALOX5, TYMS, S100A9, SERPINB9, ANXA3, CAV2, HLA-DQA1, CDC25A, ANXA2, CCNF, OSR2, COTL1, ODC1, DUT,
PKIA, BLMH, RRM2, PCNA, EGR1, CAV1, FBLN1, STMN1, HSD17B6, PLN, ACOT7, CDC45, GABRP, MGP, MCM10, MCM2, H2AX, ENPP2, MCM5, ARHGDIB, RAB31, CCND1, MSH2, LOXL1, TUBB6,
AMOTL2, GINS2, OPN3, RFC2, CDC6, BRCA1, FEN1, OLFM4, JAG1, PCLAF, RANBP1, MCM6
